# Dipyrone-1636 mg/kg in Water-Rat-Liver-5d

Organism: Rattus norvegicus
Source: Enrichr library DrugMatrix
Set type: genes differentially expressed in rat or human cells and tissues after a compound
Resource: https://ntp.niehs.nih.gov/drugmatrix/

Up-regulated or higher (277):
Abat, Abcc2, Abcc3, Acaa1b, Acat1, Acox1, Acsl4, Auh, Aifm1, Ak3, Akr1a1, Akr1c14, Akr1d1, Akr7a3, Alas2, Aldh3a2, Aldh6a1, Amfr, Aox1, Apoa1, Apoo, Atf3, Atp5f1a, Atp5f1c, Atp5mc1,
Azgp1, Bcap31, Bckdhb, Bkgd, Bola3, Bpnt1, Bsg, Btf3, C10h5orf15, C1qbp, Calm3, Canx, Cavin3, Ccdc47, Cd14, Cdh1, Cdv3l1, Ces1c, Cidea, Cldn3, Clpx, Clu, Cmbl, Coa5, Copa,
Copb2, Copg1, Cops2, Cops9, Copz1, Copz2, Cox7b, Cp, Cpb2, Creg1, Cth, Ctsc, Cyb5a, Cycs, Cyp1a1, Cyp2c6, Cyp3a18, Cyp3a23-3a1, Cyp51, Dars1, Ddc, Ddx27, Decr1, Degs1, Dhrs3,
Dhtkd1, Dstn, Ebpl, Ece1, Echs1, Eci3, Eef2, Ehhadh, Eif3h, Eif5b-ps1, Emc3, Enc1, Enpp2, Epcam, Ephx1, Esd, Ethe1, Fads1, Fam120a, Fgf2, Fkbp11, Ftcd, Fth1, Furin, Galnt11,
Gamt, Gclc, Gclm, Gda, Gdf15, Gsr, Gsta2, Gstm1, Gsta3, Gstp1, Gstt3, Hadh, Hadhb, Hhex, Hibadh, Higd2a, Hmgcr, Hmgcs1, Hmgn1, Hmox1, Hp, Hprt1, Hrg, Hsd17b12, Hspe1, Ibsp,
Il1rap, Ilk, Irak1, Isyna1, Itpa, Kdelr1, Klf6, Lamp2, Ldhd, Lgals8, Litaf, LOC120102456, LOC302085, Lrpprc, Mal2, Manba, Maob, Me1, Mfsd2a, Mif, Minpp1, Mlec, Mogs, Mrfap1, Msmo1,
Mvd, Napa, Ndufa3, Ndufb5, Ninj1, Nit1, Nme1, Nme2, Nop9, Npm1, Nqo1, Nr1h4, Orm1, Otc, Pbld1, Pcbp1, Pdia3, Pgam1, Pgk1, Pgrmc1, Pgrmc2, Pitrm1, Plin3, Pmpca, Pnpla2,
Pold4, Pon1, Ppcs, Prdx1, Prelid1, Prkar2a, Prph, Psat1, Psma1, Psma4, Psma5, Psmb3, Psmd2, Psmd5, Psme2, Psme4, Ptgr1, Pxmp4, Rab11a, Rad23b, Rbbp7, Rbis, Reep6, Retreg1, Rexo2,
RGD1309362, RGD1564906, Rheb, Rida, Rmnd5a, Rnf10, Rpl10, Rpl10a, Rpl12, Rpl23, Rpl29, Rpl39, Rps11, Rps15, Rps20, Rps6, Sc5d, Sccpdh, Sdcbp, Sec22b, Secisbp2l, Selenbp1, Serp1, Serpina3c, Sft2d2,
Slc22a1, Slc22a18, Slc37a4, Slc40a1, Smim14, Smpd1, Snx3, Sod2, Sptbn1, Srrm2, Srsf5, Stau1, Stbd1, Suclg1, Swi5, Sypl1, Taldo1, Tcea3, Tcp1, Tfrc, Timm10b, Timm8a1, Tm9sf2, Tmed10, Tmed2,
Tmem134, Tmem150a, Tmem176a, Tmem183a, Tmem205, Tmem97, Tmt1a, Tpsb2, Tram1, Trap1, Tsku, Ubqln1, Ugdh, Ugp2, UGT1A6, Ugt2b15, Uso1, Vdac2, Vmp1, Vrk3, Wbp1l, Wbp2, Wdr83os, Ybx1, Ybx3,
Zfp36

Down-regulated or lower (323):
Mrpl28, Spp2, Banf1, Osgin1, Pop5, Fads2, Pfdn5, Cisd1, Aspg, C5h1orf210, Cdo1, Sult2a1, Gls2, Tmem50a, Srd5a1, Clp1, Agxt2, Acp2, Prodh1, Wdr12, Tspan12, Baat, C3, Cox5a, Dnase1l3,
C1s, Nit2, Tst, Slc22a7, Cd302, Apcs, Stac3, Macroh2a1, Ppa1, Eif4e2, Tacr1, Proc, Rps17, F10, Macrod1, Tarbp2, Rnase4, Gjb1, HSD3B, Slc6a13, Selenow, Polr2i, Cxcl12, Cela1, Wfdc2,
Psme1, Dnajc15, Adora3, Uqcrh, Babam2, Sult1a1, Timm13, Ttc1, Pmvk, Mtch2, C1qc, Gchfr, Acsl5, Ttn, As3mt, Rbp1, Pc, Tmed7, Echdc2, Popdc2, Mrps23, Usp18, RT1-Da, Vkorc1, Cmpk1,
Ca5a, Hspa5, Cd74, Sod1, Eif2s2, Rpl35a, Pgap6, Lrp1, Dcxr, Apoe, Mrps5, Fmo5, Fgb, Crym, Gdi2, Col18a1, Rai14, Acsl1, Eif5, C4bpb, Naxe, Psmb10, Serf2, Ang, Flna,
Pemt, Apoa5, Ctla2a, Kynu, Ndufa5, Ndufb11, Acly, Apoc1, Lipc, Lias, Fmo1, Pah, Nipsnap1, Rps10, Tmem256, Rrp7a, Hmga2, Hal, Mat1a, Ahcy, Asic3, Mgat4b, Chtopl1, Acadl, Gbe1,
Rfx7, Rcl1, Ldha, Plg, Ctss, Inmt, Nedd8, Vps51, Lage3, Acaa2, Zfand6, Sdc2, Csad, C18h18orf32, Insig2, Selenop, Dram2, Snw1, Ldhal1, Phlda3, Apoa2, Glod5, Nubp1, Csrp1, Nrep,
Mrps12, Hsd17b6, C9, Igfbp3, Spon2, Mpst, SULT1C1, Use1, Uqcc2, Slc27a2, Rpp14, Sparc, Sds, Asgr1, Jtb, Iah1, Prdx4, Calm2, Nlgn2, Amacr, Mat2b, Ppp1cc, Slc66a2, Htra1, Lcat,
Id3, Pkp2, Sdf2l1, Mpnd, Eif2b4, Pecr, H1f0, Pdia5, Mrps25, Map2k5, Rnd2, Sub1, Eif2s1, Grpel1, Tpt1, Mbl1, Pitpnb, Ca3, Itih3, Fam98a, Inhbe, Pck1, Qprt, Vtn, Atp6v1h,
Retsat, Psmb7, Ccl6, Reln, Dmgdh, Glul, Cyp2f4, Mst1, Txn1, Hspa8, Oaf, Tmem14c, Pabir1, Cyp7a1, Tyrobp, Atp5mc3, Il33, Txnip, Mgat1, Trir, Tubb4b, Ypel3, Cyp1a2, Cyp2e1, Cideb,
Tsc22d1, Ndufb8, Acadvl, Atp5mf, C1qb, Isca2, Cyp2a2, Aif1, Mtarc1, Alb, Dpyd, Serpina3n, Rarres2, Stard10, Gnmt, Pet100, Fetub, Mrps33, Fcna, Serpind1, Cyp2c22, Fcgrt, C1qa, Avpr1a, Khk,
Scp2, Eif4a1, Pon2, Slc34a2, Ndufs7, Urah, Mpc1, Tent2, Cnppd1, Vegfa, Mrps24, Dio1, Hacl1, Eef1b2, Arf5, Prodh2, Cd63, Immt, Papss2, Sult1e1, Atp6v1c1, Cox14, Ghdc, Itih4, Dusp11,
Camk1, Yrdc, Adtrp, Dgat2, Mgmt, Gadd45gip1, Pttg1ip, Cisd3, Msrb1, Cdc50a, Abca8a, Plbd2, Laptm4b, Hao2, Clec4f, Hnrnpk, Asgr2, Sertad1, Zfp260, C13h1orf115, Snrnp25, Gc, Ccdc80, Acox2, Pawr,
Pts, C1h11orf58, Npc2, Alad, Mrpl15, Tagln2, Abcc6, Crem, Adh1c, Cyp4f6, Slc10a1, Bri3, RGD1561181, Inpp5d, Mtarc2, Abcb11, Creld2, Glyatl2, Hsd17b2, Luc7l2, Serpina3m, Ccdc126, Tbca
